Gene list: lupus erythematosus DOID-8857 human GSE30153 sample 739
Species: Homo sapiens
Database: Enrichr library Disease Perturbations from GEO
Study: GSE30153
Set type: genes differentially expressed in disease samples or models against controls
Resource: http://www.ncbi.nlm.nih.gov/geo/

Up-regulated or higher (333):
SPATA20, LAMP5, RGS13, LOC100505946, SSR4, ADM, LOC652493, LOC100287927, ANKRD37, PSAT1, NT5C3A, SLCO5A1, DERL3, HERC2P3, SDC1, HBG2, EIF2AK3, LOC100505497, TMEM41B, HOXB2, EBPL, VDR, CYTIP, IFI44, ISG15,
DIPK1B, LOC389831, PHF19, RINT1, PGF, TNFRSF17, STAT4, LOC100133862, HLA-DRB4, GGH, SLC1A4, MELK, LINC00173, ILDR1, XAF1, DEFA3, IGLC7, COLCA1, PCLAF, MAD2L1, XIST, IGKV3D-15, PDIA6, LOC100129380, FCN1,
IGHV3-48, GAS6, IGHG3, PMS2P9, DUXAP10, TVP23B, SEMA3G, LOC642361, AMT, MYBL2, SUCLA2, PPIB, LGALS3BP, JCHAIN, IL13RA1, SPATS2L, EVI2A, FKBP11, LRATD2, IL2RB, IGLV1-36, ELL2, LOC100510451, HSP90B1, SLC16A14,
ZBTB16, LOC100127972, SESN1, LOC613266, ADCY10P1, MAP3K8, UGT2B15, FAM3C, QSOX2, LOC100506856, CDC20, SLAMF7, MINPP1, ZWINT, MLIP, MYL5, IGLV2-23, IGHE, LDLR, RGPD6, ERN1, LL0XNC01-116E7.2, IGHA2, PRDM1, GPRC5D,
CHST12, PLBD1, CNKSR1, GSDMB, PDIA5, ANXA3, CD9, TUSC1, BMP2K, PLGLB1, CD38, MOXD1, SERPINB6, IGKV4-1, MYDGF, MIR4435-2HG, LINC00487, LOC100289090, RELL1, LGALS3, RDH5, FNDC3B, DNAJB11, CIMAP1B, AXIN2,
H1-2, MAP2, SELENOS, UAP1, SDF2L1, ITM2A, DDX60, S100A8, MZB1, CSTA, SRGN, NUTM2B-AS1, CDK5R1, LOC286149, LOC100505971, PHF5A, GTF2H2B, TMEM123, GMPPB, RGPD2, GINS2, TXNDC11, LOC100131993, FLNB, IGKV1OR2-108,
NELL2, ADA, MNDA, SGPP2, FICD, TREM1, CCDC167, IFIT1, GCSHP5, RRP7A, IGHA1, DDIAS, HBD, LAP3, BUB1, SAMD9L, IFITM2, NLRP7, GCSAM, DLGAP5, HLA-DQA1, IRF7, MANF, USP18, MACROD2,
EIF2AK2, ABRACL, EPB41L4A, DDX43, CD86, DLL1, COCH, MTHFD2, ZNG1F, IFITM1, LOC100506661, IGHV4-59, TMEM204, HLA-DPB2, LOC100190986, IGHM, RCBTB2, SOCS5, MT-ND6, IFIT3, LTF, IGHV3-23, GLDC, IGK, DCAF12,
ERAP2, PDIA4, GAB1, ZNF107, ZC3HAV1L, OSTC, UGT2B17, SEMA4A, RSAD2, MX1, CHKB-CPT1B, IGKV1D-8, OAS3, PAM, IFI27L1, HSPA5, HIBCH, KCNIP2, PDXDC2P, MRE11, FANCL, CEMIP2, EZH2, TRIP6, GPR137B,
SH3YL1, IFI27, IRAK3, TUBB6, PARP14, ZNF415, IL7R, VASP, GORAB, DCPS, SLC35B1, RRM2, IGL, IER3IP1, S100A9, MGLL, EPSTI1, LINC01013, RPN1, CCL3, BTBD3, STAT1, MEST, TRIB1, BRIP1,
HBB, AQP3, LYZ, FCRL5, PARM1, CCND3, LOC220729, CD55, SPINK2, IL6R, FKBP5, ARF4, COPB2, APOBEC3B, OAS1, CMPK2, SNHG3, SEC61A1, IGLC1, IGLV3-19, KANSL1, RPS26, IGKV1-5, DDOST, NME1,
MAN1A1, BIK, MIR663AHG, TRAM1, MASTL, LAMP3, TOX2, STAG3, NT5DC2, NLRP2, TXNDC5, ANG, CYP1A2, HOPX, OR7D2, KCNH8, DDX60L, SCD5, POLR1G, MTHFD1L, TCEAL3, TXNDC15, C9ORF38, SPCS3, NUCB2,
MKI67, DSP, SMN2, IFI6, CHAC2, SEC11C, LOC646626, ITGAX, SAXO2, IGHG2, IGLV1-40, CERS6, HBA1, ANXA5, PLA2G4C, CCR2, HERC5, CAV1, GUSBP3, LATS2, TYMS, HSPA13, PTTG1, IGLV2-11, IGLL3P,
ZHX3, SAR1A, IGLJ3, PRDX4, IFI44L, HSH2D, MAL, UCHL1

Down-regulated or lower (267):
TENM4 LAMA5 SUSD3 RNF139 SAC3D1 ARHGAP24 PMEPA1 EHD3 IL10RB-DT LOC286052 CAT LOC100506762 DSE CHI3L2 RPS4Y1 USP13 PFN2 LMTK2 EIF1AY EPHB6 ZNF582-DT LINC00996 ADRB2 SNN PKIA
EID3 TMOD2 IFIT5 DEPDC5 TLCD4 EGR3 CCDC191 SMDT1 WASIR1 ZNF844 MEGF9 BTBD2 SLC9A3-OT1 TLR1 SIRAL2 USP9Y CCR9 ATP2B4 SLC39A4 BORCS7 SOX8 TBC1D9 AKT1 KCNN4 ZNF443
ING2 RPS6KA1 NCF4 BLTP2 BRI3BP METTL21A ABHD14B CD1D RFLNB PTPN18 LPGAT1 SMAGP PAIP2B FAM43A LINC00400 CKAP4 LOC100132356 PTPN6 CLLU1 DNAJC15 SYNGR3 DBP CBFA2T3 IER2 ADGRD1
LFNG COL9A3 MPEG1 ST14 PANK4 ENO2 RASGEF1B NBPF20 COL4A4 ZBTB42 METTL18 OSBPL5 CARNS1 CDC42EP3 UBLCP1 LOC554206 TLR10 DUSP2 TAF4 NRROS G6PD SLC2A6 IL10RA TOP1MT TBC1D27P
EML6 GPM6A NAPSB LOC100132147 GSDME DIS3L HRK ATG4C LDAF1 KATNIP GPR183 KBTBD8 SLC61A1 SGSM1 SPATA2L CECR7 NME4 FIBP ANKRD16 TLR9 KDM5D TIPE1 LOC100506713 CAMK2N1 CNTNAP2
LOC100130357 LOC93622 CTSZ MTMR3 CLECL1 TMEM185B PSPH CLMB EGR2 HTR3A CNR1 ABCB4 HMOX1 NCR3 LOC100288617 NQO2 CERS4 TNFRSF10A-DT EGR1 LINC00628 NLRC5 HCK CHN2 IGHG1 SLC25A1
SLC22A15 LOC541472 RAB31 GEN1 PLPP3 B4GALT5 RHOXF1 LIMD2 IL18BP ZNF641 LRIG1 C1orf115 MAST4 SIGLEC10 CHCHD10 L3HYPDH IRF5 ZNF559 CNFN AIM2 KIF13A CBLN3 HAGH MCM5 LOC100506589
PGGHG WASF2 ADAT1 MIX23 TSHZ1 CCDC92 PLEKHG1 MYBL1 ZMAT3 TMEM273 MAP3K6 PRICKLE1 CPED1 PPM1J ZBED2 LOC100286909 SYBU KLRK1 SCRN1 BGLAP ZBTB32 ZBED8L SPIB FZD2 METTL8
TET2 ZNF606 DOK7 PDLIM2 LAMC1 WWC2-AS2 TRIM66 NMRK1 SLC26A11 ZNF280B LOC100505656 CD96 DNASE1L3 LOC100510495 KIF5C ANKRD33B HLA-DRB3 ABHD15 GPR18 SH3BP4 LOC100130458 FOSB INAFM1 DDX3Y IL7
CLMN ZCCHC14 LILRA4 TIGD1 GZMK PALD1 LOC728613 JAM3 MIR23AHG DDX17 HSPA1A IL18R1 TUBB2A DTX1 MFHAS1 DUSP6 ANAPC2 LOC100288152 KLK1 ZMYND19 TNS3 HINT3 FAM184B ZNF804A MIR22HG
LINC00525 GNG11 MARCKS CHAD BEX3 AMFR MIRLET7D ZNF792 CD1C NAXD CTNNBIP1 TPRG1L SIGLEC5 PLD4 COTL1 PKM ZNF880
